# ZFC3H1

Organism: Homo sapiens
Source: CM4AI KOLF21J CRISPRi Gene Perturbation Atlas, Harmonizome

Up-regulated genes (276):
ABCB1, ACKR3, ACSBG2, ADAM21, ADAM7, ADGRA2, ADGRE3, ADH4, ADRM1, ALKAL1, ANXA9, APOLD1, ARHGAP30, ARHGDIG, ARHGEF38, ASAH2, ATP5PD, ATP6V1G2, AZU1, BEAN1, BICRAL, BOLL, BRICD5, BSN, BTNL8,
C11orf16, C11orf24, C16orf78, C1orf202, C22orf42, CA9, CACNG4, CAPN11, CBLL1, CCDC102A, CCDC71, CD101, CD300H, CD70, CD86, CDC40, CDH4, CDHR3, CDK14, CERS3, CFAP58, CHMP5, CIMAP3, CLUL1, CNTD1,
CNTNAP4, COL15A1, CPA3, CPNE7, CRACDL, CSDE1, CSTF3, CXCL1, CYGB, DCUN1D1, DDIT3, DEPDC4, DHX32, DNASE1L2, DNTTIP1, DRC11, DRP2, DSC2, DUSP15, ECM1, ELOA2, ERFL, ESR1, EXOC3L2, FAM107A,
FAM90A26, FCSK, FOXL2NB, FRAT1, FZD4, GAL3ST2, GBA1, GDPD4, GMNC, GNA15, GNB1, GOLGA8H, GPR179, GPR183, GPR26, GPR82, H1-3, H2AC1, H4C2, HNRNPUL1, HOOK2, HPS1, HPSE, HSD3B7, IFIH1,
IFIT2, IHO1, IL31RA, IL32, ILDR2, INSRR, KCNC2, KCNIP3, KCNK5, KIAA1614, KIF21A, KIFC1, KLHL31, KLKB1, KLLN, LGALS2, LIX1L, LKAAEAR1, LOC122539214, LOC124906892, LRRC19, LRRC37A3, LRRC61, LRRC7, LTB4R,
LTB4R2, LXN, MAGED1, MAMLD1, MAMSTR, MAPK1, MAT2A, MGARP, MICA, MISFA, MMP21, MMP24OS, MRPL54, MSR1, MSX2, MT2A, MTHFD2L, MUC16, MUC5B, MUC6, MUSK, MYBPC1, N4BP2L2, NCF1, NCKIPSD,
NKD2, NKPD1, NME8, NPB, NPIPB15, NPNT, NR4A3, NRG2, NTN5, OR2A12, OR2A14, OR56A4, OST4, OVCH2, OXER1, PARD6G, PCDHB14, PCDHB16, PDLIM4, PEX11A, PGBD4, PGLYRP1, PHKA2, PIK3R6, PIWIL2,
PKHD1L1, PLEK2, PLIN4, PNN, PON1, PPP1R9B, PPP2R5D, PRDM15, PRKG1, PRR18, PTTG1IP, RAB40B, RAD51AP1, RASD1, RASGRF1, RASGRP3, RBM25, RBM44, RELN, REM2, RGPD4, RGS11, RNF169, RPN1, RTL5,
RUNDC3B, RUSC2, SCAP, SCART1, SCGN, SCT, SCUBE3, SDR42E2, SEL1L2, SEMA3E, SERPINE1, SFT2D1, SGCZ, SH3RF2, SIRAL2, SIRT4, SIX5, SKAP1, SLC12A1, SLC22A31, SLC33A1, SLC35D3, SLC35G6, SLC37A2, SLC45A3,
SMLR1, SNPH, SNTA1, SOX30, SP110, SPINK13, SPTB, SRL, STK32C, SURF2, SUSD2, SYCP2, SYCP3, TAS2R31, TBC1D8B, TCEAL3, TEX29, TGFB3, THNSL1, TMC8, TMEM234, TMOD4, TMPRSS5, TNRC6B, TNS4,
TRIM29, TRPV2, TRPV4, TSSK3, TTLL9, TUBB1, TUSC1, TUSC3, ULBP2, VTCN1, VWC2, WARS2, WDR83, WDR93, WFDC13, WNT3A, ZEB2, ZGLP1, ZNF132, ZNF250, ZNF251, ZNF48, ZNF541, ZNF704, ZNF879,
ZSCAN22
